Set: CPC020 HCC515 6H-BRD-K52522949-10.0
Species: Homo sapiens
Database: Enrichr library LINCS L1000 Chem Pert
Set type: genes differentially expressed after treatment with a drug or compound
Resource: https://clue.io/

Up-regulated or higher (118):
A4GALT, ABCG1, ACADL, ACKR4, AICDA, ALAD, ALDH9A1, AMDHD2, ANKMY1, ANKRA2, ANP32A, AP1S2, APBA1, APOE, ARHGAP28, ARID1A, ARIH1, ARL4C, ARL4D, ARSD, ASMTL, ATF7IP, ATG3, ATIC, ATP5PF,
BAP1, BFSP2, C1orf35, C1QA, C2orf68, C2orf72, CA12, CACNB1, CAPG, CCL19, CCNA1, CDC14B, CDIP1, CEP72, CEP85, CLCN4, CLEC1B, CLEC4A, CNNM3, COL11A2, COL1A1, CORO1A, CPN2, CPNE6, CRISP1,
CST8, CTNNA1, CUL3, CYLD, CYP3A43, CYP51A1, DDR1, DIMT1, DMPK, DNAH3, DNAJC9, DNTTIP2, DPT, DPY19L4, DSG2, DST, DUSP14, ELK1, ELOC, ENPP1, EPS8L1, ERBB3, ESRRA, ETV2, FAM53B,
FBXO24, FOSL2, GADD45A, GAR1, GHR, GNAQ, GNG12, GOLGB1, GYG2, HES1, HEY1, HSPH1, HTR5A, IDH1, IDH3B, IFT74, ISOC1, ITGB4, KLHL21, KSR1, LHFPL6, MELK, MLLT11, MPIG6B, NPY,
PIN1, PLCB3, PLK1, PLXNA1, PPIG, RAB11FIP2, REEP4, RENBP, RETREG2, REX1BD, RRAGA, SOX11, STUM, STX1A, TALDO1, TGFBR2, TWF2, ZNF586

Down-regulated or lower (58):
CCDC81, KNG1, API5, KDELR2, ATP6V0E1, SYNE2, ZRSR2, DMAC2L, TUBB6, NUSAP1, ADGRE3, TBC1D1, LINC01565, DVL2, GPRASP3, PCLAF, KLHL27, NCKAP1, CDHR1, SMYD3, ZSCAN12, SMNDC1, HTR3A, ABI2, TP53BP1,
IPPK, TG, BTBD7, GRIN1, JMJD6, ASMT, ASGR1, ABHD2, HILPDA, FHL1, CAMK2B, AHR, CYTH1, DAXX, BMP4, CDH6, KDM4A, PHKB, ATP6V1D, HINT1, ACVR1, GNL3L, FAM107A, IL12A, DDAH2,
CYFIP2, XBP1, ARL3, UBE3C, ELAVL1, FBXO28, CUL9, B3GALT1
